Larp7 Ros Sensor Enhancing GSE155898 1
Mus musculus, Enrichr library RNAseq Automatic GEO Signatures Mouse

Study: GSE155898
Set type: genes differentially expressed between conditions of a GEO RNA-seq study

Up-regulated or higher (250):
2610318N02Rik, Acsl3, Adamts19, Aif1l, Alcam, Aldh1b1, Anln, Aqp4, Arhgap11a, Armcx1, Armcx2, Arxes1, Asb4, Aspm, Atad2, Atad5, Aurka, Bcl11a, Bex3, Birc5, Bmp7, Bora, Bub1, Bub1b, C1qtnf6,
Capn6, Casp3, Ccdc136, Ccn4, Ccna2, Ccnjl, Cdc20, Cdc25a, Cdc25b, Cdca3, Cdca7, Cdca7l, Cdh11, Cdk1, Cdk2, Cdt1, Cemip2, Cenpe, Cep55, Chaf1a, Chek1, Cip2a, Cited1, Ckap2, Ckap2l,
Clca3a1, Clcn5, Clspn, Cnn1, Cnot6, Col18a1, Col23a1, Col3a1, Cracd, Dbf4, Dcbld2, Ddc, Depdc1a, Dgkk, Dhcr24, Diaph3, Dlgap5, Dpysl3, Dtl, E2f8, Ect2, Elovl6, Eno1, Epb41l3, Epha7,
Ercc6l, Exo1, Fancd2, Fbn2, Fem1b, Fkbp10, Flrt2, Fmr1, Fn1, Fscn1, Fstl1, Gins2, Gja5, Gnai1, Golm1, Gpc3, Grb10, Gria1, Gtse1, H2ax, Hells, Heph, Hey2, Hif3a, Hmga2,
Hmmr, Hunk, Igf2bp2, Igf2bp3, Igsf3, Incenp, Iqgap3, Kcne1, Kif11, Kif14, Kif15, Kif20a, Kif20b, Kif23, Kif2c, Kif4, Kifc1, Klhdc8b, Knl1, Lig1, Lmnb1, Loxl2, Lpar3, Lta4h, Maged2,
Marcksl1, Mbtd1, Mcm2, Mcm3, Mcm4, Mcm5, Mcm6, Mcm7, Mdfi, Mdk, Melk, Mest, Mex3a, Mfap2, Mki67, Mms22l, Mybl2, Mycn, Myh10, Myh7, Myl4, Myl9, N4bp2, Nasp, Ncam1,
Ncapg, Ncapg2, Ncaph, Nek2, Nid2, Nipsnap1, Npnt, Nrep, Nrk, Nsd2, Nuf2, P4ha3, Pafah1b3, Parpbp, Pclaf, Pdk3, Peg10, Peg3, Phgdh, Phldb2, Pif1, Pitx2, Plagl1, Plk1, Plk4,
Plppr1, Ppp1r1b, Prc1, Prim1, Prr11, Psat1, Psrc1, Ptn, Ptprd, Ptprf, Pwwp3b, Racgap1, Rhobtb3, Rrm1, Rrm2, Rxfp1, Sapcd2, Scd2, Septin6, Sfrp1, Skp2, Slc16a2, Slc16a3, Slc22a17, Slc38a1,
Slc38a4, Slit2, Slitrk5, Smarca1, Smc2, Smc4, Snap91, Sox4, Spag5, Spats2, Sphkap, Spon1, Spsb4, Stbd1, Stil, Stmn1, Strn, Sv2a, Tacc3, Tcaf1, Tcf19, Tead2, Tenm4, Tet1, Tgif2,
Ticrr, Tmem164, Tmem26, Tnc, Tnni1, Top2a, Tox3, Tpx2, Trim59, Tro, Troap, Tspan18, Uhrf1, Unc13c, Usp29, Vash2, Vcan, Wdr86, Wif1, Wsb1, Zcchc3, Zfp292, Zfp354c, Zfp618, Zwilch

Down-regulated or lower (250):
Nol3, Folr2, Art3, Prelp, Slco5a1, Mapk10, Pcsk6, Ifi203, Alpl, Dhdh, P2ry1, Art1, Cpn2, Msrb1, Acad11, Slc25a34, Cst6, Gm7367, Tnfsf10, Ggct, Rxrg, Trim7, Gda, Ckmt2, Cyp4b1,
Zfp970, Amy1, H2af-ps2, Cd209f, Pltp, Asb14, Lrrc2, Ank1, C1s1, Fmo2, Bcl6, H2-Eb1, Ankrd9, Nudt7, Meig1, Paqr9, Cmbl, Cd300ld5, Gstk1, Cilp, Prg4, Thrsp, Zbtb16, Sncg, Ttc12,
Yipf7, Cacna1s, Aldob, Timp4, Me3, Rpl3l, Glul, Itgbl1, H2-Aa, A930018M24Rik, C3, Tmem140, Phkg1, Msantd5f9, Fgf16, Xirp2, Scgb1c1, Rai2, Itgb6, Pxmp2, Art5, Kcnip2, Ccdc9b, Sp100, Lims2,
Rilp, Cbr2, Chpt1, Fcgr2b, Galnt15, Ech1, Hhatl, Asb18, Plaat1, Mrgprh, Trim72, Tmem143, Myoc, Strit1, Lrg1, Pla2g2d, Myh14, Acsl6, Abca8a, Ppp1r3a, Tmem117, Helt, Il2ra, Krt222, Rbfox1,
Mmp3, Ephx1, Htra3, Sgca, Cryba4, Fndc5, Lrtm1, 2310002L09Rik, Klhdc8a, Got1, C1ra, Mfap3l, Inmt, Itga7, Ccl6, Coq10a, Gm14387, Cdh19, Fas, Gm31663, Spata33, Cox7a1, Crispld2, Medag, Cavin4,
Ccl19-ps4, Slc2a4, Abra, Tmt1a, Ltc4s, Ceacam1, Magix, Rapgef4, Aqp1, C1qtnf9, Mylk4, C1qb, Ms4a4d, Cngb3, Slc28a2, H4c8, Trim54, Slc22a3, Gadd45a, Pnpla2, Apod, Ly6c1, Ankrd23, Il18bp, P2ry2,
Txlnb, Sod3, Ntsr2, Arhgap20, Gpt, Acad12, Grm1, Ccl9, Tlcd3b, Dnajc28, Fitm2, H2-D1, Abcb1b, Rilpl1, Vtn, Drc8, Xdh, Gsta3, Xaf1, Sqor, Hrc, Cdh22, Ccn5, Kcnb1, Hsf4,
Lyz2, Pcolce2, Ip6k3, Ucp3, Dpep1, Fbp2, Armc2, Myo5b, Podn, Parp3, Abcb4, Hspb8, Tcaim, Klf9, Ephx2, Rcan2, Gpd1, Lnx1, Fam107a, Clec10a, Smco1, Cdnf, H2-Q6, Phyhd1, Ca4,
Plin4, Cp, Ly6a, Ifi27l2a, Gbp2, Plin5, Ccl8, Ces1d, Tuba8, Cd300lg, Klra9, Asb15, Asb10, Mgl2, Tmem144, Prxl2b, B2m, Myot, Pparg, Zp2, Jam2, Gpcpd1, Sult1a1, Perm1, Entpd2,
Ccdc85a, Sync, Nqo1, Cyp2b10, Lynx1, Ighg2c, Tesc, Dgat2, Ldhd, Bckdha, Ctla4, Mreg, Dnaaf3, B3galt2, Atp1a2, Lpl, Lrrc15, Kcnv2, Pi16, Mapt, Clec3b, Asb5, Ifitm3, Igfals, Abcb1a
